Gene set: CPC020 A549 6H-medrysone-10.0
Species: Homo sapiens
Database: Enrichr library LINCS L1000 Chem Pert
Set type: genes differentially expressed after treatment with a drug or compound
Resource: https://clue.io/

Up-regulated or higher (47):
- LAP3 (leucine aminopeptidase 3)
- SLC5A6 (solute carrier family 5 member 6)
- ZWINT (ZW10 interacting kinetochore protein)
- ZNF83 (zinc finger protein 83)
- LY75 (lymphocyte antigen 75)
- TNK2 (tyrosine kinase non receptor 2)
- TIPARP (TCDD inducible poly(ADP-ribose) polymerase)
- CLDN18 (claudin 18)
- FOXG1 (forkhead box G1)
- AMPD1 (adenosine monophosphate deaminase 1)
- ZNF821 (zinc finger protein 821)
- AURKA (aurora kinase A)
- CBR3 (carbonyl reductase 3)
- ARID5B (AT-rich interaction domain 5B)
- GNA15 (G protein subunit alpha 15)
- APEH (acylaminoacyl-peptide hydrolase)
- TRAM2 (translocation associated membrane protein 2)
- ADCYAP1 (adenylate cyclase activating polypeptide 1)
- HBB (hemoglobin subunit beta)
- NMRK1 (nicotinamide riboside kinase 1)
- CDK5R1 (cyclin dependent kinase 5 regulatory subunit 1)
- LGI1 (leucine rich glioma inactivated 1)
- ZNF862 (zinc finger protein 862)
- SQOR (sulfide quinone oxidoreductase)
- TRIM13 (tripartite motif containing 13)
- CHCHD7 (coiled-coil-helix-coiled-coil-helix domain containing 7)
- GRWD1 (glutamate rich WD repeat containing 1)
- ARHGAP33 (Rho GTPase activating protein 33)
- AK2 (adenylate kinase 2)
- CDK19 (cyclin dependent kinase 19)
- CYTH1 (cytohesin 1)
- CLN5 (CLN5 lysosomal BMP synthase)
- KIF1B (kinesin family member 1B)
- CDH2 (cadherin 2)
- MTHFD2 (methylenetetrahydrofolate dehydrogenase (NADP+ dependent) 2, methenyltetrahydrofolate cyclohydrolase)
- BTBD2 (BTB domain containing 2)
- DPF2 (double PHD fingers 2)
- CAB39 (calcium binding protein 39)
- ANO10 (anoctamin 10)
- C5 (complement C5)
- ABCD3 (ATP binding cassette subfamily D member 3)
- ADRB2 (adrenoceptor beta 2)
- DOP1A (DOP1 leucine zipper like protein A)
- ARFIP1 (ARF interacting protein 1)
- SMYD3 (SET and MYND domain containing 3)
- ADH5 (alcohol dehydrogenase 5 (class III), chi polypeptide)
- ADGRG1 (adhesion G protein-coupled receptor G1)

Down-regulated or lower (65):
NR3C2 AQP1 TFDP1 ID3 DDX27 APOA1 ZNHIT2 ATXN10 ECEL1 NOX4 FRMPD4 BLTP1 PPP2R5D COPS8 AP1M2 LAMB4 C6orf62 ATP2A3 ADCK2 AGRN SH3BP5 ZSCAN12 APOC1 ATP2C1 TGM2
ANO1 CREB1 ARID1A COX7A2 BICD2 MAP2K4 CDKN2D GYG2 ADSS2 ANAPC5 NR3C1 CEP135 CNOT4 CALU ATP1A1 CLDN7 FAM149B1 AKT1 TRMT5 RAC2 XBP1 ZNHIT6 CEP57 PPWD1 ZNF783
DNAH9 CAD FDFT1 GOLGA2 PRKCI PPIB BRD3OS ATP6V1C1 IGFBP6 ZNF79 ZNF443 GAPDH GRM1 CDK10 CARMIL1
